Gene set: Noreleagnine
Species: Homo sapiens
Database: Enrichr library LINCS L1000 Chem Pert Consensus Sigs
Set type: genes differentially expressed after treatment with a drug or compound
Resource: https://maayanlab.cloud/sigcom-lincs/#/Download

Up-regulated or higher (244):
GTSE1, PRKD3, ITM2A, TIPARP, INTS12, HPGD, CFD, DBI, LSM1, SAMSN1, LTB, MAGEA1, GNAI1, CDC20, HS3ST1, HILPDA, MYBL1, CD3D, PLCB3, PPBP, JPT1, CAPZA2, MAD2L1, CPA3, KANSL2,
VCAM1, JCHAIN, STAP1, LGALS1, PRF1, NAE1, ATP6V1D, RHOF, SERPINE2, NAT1, UMPS, SERPINB3, PHLDA1, RGS1, SRC, SOX9, CD53, IFT25, SHOX2, CSTA, PTTG1, CENPE, BANK1, NMB, HMGN3,
WTAP, CHRDL1, PPIH, CFH, COASY, IL7R, MDFIC, MFAP4, CCNB1, KRT19, CCL4, GZMH, ITM2C, NRIP3, SUMO4, INTS13, ALDH2, MSANTD2, CR2, YTHDF1, CLU, CAPG, GEM, ZBTB20, S100A4,
RPS4Y1, TFPI, GAL, PTP4A2, EIF1AY, CDK1, HSPB8, NUP85, DERA, HMGN4, GZMA, RRAS, TMEM100, CCL19, PLAC8, HMGB2, PCOLCE2, LAPTM4B, IER2, POLE2, ZNF586, AXL, PLEK, KDM5D, EMP3,
UBB, RLF, PLEKHA5, DUSP5, PTGDS, SGCB, PSCA, C1R, GALNT11, RAB13, KAT2B, PITPNC1, MET, ID1, APOBEC3G, SPINK1, ITGAV, MRGBP, GNG11, MLX, ITGAE, IFNG, C1S, PMP22, NKG7,
MRPL9, RFC4, S100B, DDX47, CYB5A, TMEM14B, SERPING1, CTSC, TEX30, CNN3, ANKMY2, SACM1L, SUPV3L1, ARL6IP1, LSM5, MAPRE1, UTP18, PWP1, CDKN2C, MT1M, RBM34, NKX3-1, GSAP, CCL5, TWF1,
CSRP2, DCK, MMP12, SUB1, TRIM16, GNLY, TPSAB1, NUP54, RUNX3, PPARG, MXRA7, CD69, COIL, ANXA10, SUV39H1, FOXF1, DIMT1, GUCY1A1, TMEM14A, CD38, DNAJA3, DDX39A, CCNA2, SERPINB9, ALOX5AP,
GSDMB, TENT5C, GINS1, HSPA14, ADIRF, CTSW, CDKN1B, SP3, NXT1, P2RY14, KRT13, ABCC3, RAB38, AMIGO2, KLRK1, CTSK, IER3, CDC25A, SOX10, TRIP10, DUOX2, RHOH, GLIPR1, KLRD1, HOPX,
ZNF652, TPSB2, CMC2, DBF4, SLC2A1, HPGDS, PLEK2, LSM4, CASP8, PLAAT3, TNFAIP8, TARP, NPTX1, STAT4, CD8A, BCL2L1, PDE8B, JMJD6, VEGFA, ATF5, PSMA2, SMYD3, MAGEA3, CNOT4, CXCL13,
FOXF2, CKS2, GZMK, PIR, PCNA, KLRF1, GZMB, BMI1, DSTN, PLK1, WFDC1, CYCS, CA12, PTGES, MAGEA6, PSMB9, MMD, CXCL9, TRAPPC3

Down-regulated or lower (244):
ABCA1, ABLIM1, ADA2, ADGRL2, ALAD, ALCAM, ALDH1A2, AMDHD2, ANPEP, AOC1, AP1S2, ARHGAP32, ARMCX1, ARMCX2, ATF4, ATP1A1, ATP2A2, ATXN1, BASP1, BCAT1, BEX4, BGN, C5AR1, CA2, CADPS2,
CALCRL, CALML5, CANX, CCN2, CCNG1, CD36, CD93, CDC42EP3, CDH5, CDS1, CEMIP, CFI, CHGB, CHST1, CHST15, CLIC5, CLTC, COL10A1, COL18A1, COL8A1, COPA, COQ8A, CPD, CSNK2B, CTSD,
CTSV, CXADR, DDAH1, DDIT4, DHCR7, DKK3, DLK1, DNAJC10, DNAJC6, DOCK4, DYSF, ECPAS, EDN3, EIF3A, EIF3F, EIF5, EIF5A, EMX2, EPCAM, EPYC, ESRP1, EXOC5, FABP1, FABP5, FBXL7,
FGF9, FILIP1L, FKBP5, FNDC3A, FRY, FZD6, GAA, GAB2, GASK1B, GATA6, GDF15, GNAQ, GNAS, GNG5, GPC3, GRK2, GSN, HBB, HERPUD1, HIPK3, HMGA1, HMOX1, HOMER2, HOXD1, HSPA6,
HSPH1, HUWE1, HYOU1, IDE, IDH2, IFITM3, IFRD2, IGFBP2, IGFBP5, IL17RA, IMPDH2, INHBA, INSR, IPO7, KCTD12, KIF1B, KLF4, KLF5, KLHL21, KRT23, KRT81, LAMP3, LAMP5, LARP1, LEF1,
LMO2, LOX, LRIG1, LRRC8D, MAFB, MAN2A1, MARCKS, MEIS1, MFAP5, MGAT4B, MGLL, MKNK2, MLXIP, MMP10, MN1, MPZL2, MUC16, MYH10, MYH9, NCOR2, NEDD9, NEFM, NETO2, NFASC, NR4A2,
NRCAM, NRP1, NT5E, OSBPL10, OXA1L, P2RX4, PABPC4, PADI2, PALMD, PAPSS2, PAWR, PCDH9, PCP4, PCSK1, PCSK1N, PDGFC, PDGFD, PDP1, PDZD2, PEG10, PEG3, PELI1, PLAT, PLD3, PLEKHB1,
PLXNA2, PNMA8A, PODXL, POSTN, PPP1R13B, PRMT5, PTBP3, PTPRE, PXDN, QPRT, RAB40B, RARRES1, RBP1, RGCC, RGS4, RNASET2, RNF103, RNH1, RPL36, RPS6KA2, RTN2, RYR1, SCG2, SCG5, SCYL2,
SERINC5, SERPINA1, SERPINA3, SERPINA5, SERPINH1, SH3GLB2, SLC27A3, SLC2A10, SLC31A1, SLC36A1, SLC38A1, SLC7A1, SLIT2, SOX17, SPARC, SYBU, TACSTD2, TGFBR2, THBS1, THBS2, TIMM9, TLE4, TLR4, TNNC1, TPBG,
TPP1, TRIB3, TSPAN7, TSPYL5, TST, TTC3, TYK2, UCP2, UGT2B17, USP34, VAT1, VLDLR, WIPI1, WT1, YIF1A, YIPF5, ZMAT3, ZMYND8, ZNF91
